Organism: Homo sapiens
Source: Harmonizome dataset Tahoe Therapeutics Tahoe 100M Perturbation Atlas
Set type: drug perturbation
Association: gene-drug perturbation associations by differential expression of gene following drug perturbation
Measurement: gene expression by RNA-seq

Increased expression (100):
- AKAP12 (A-kinase anchoring protein 12)
- HSP90AB1 (heat shock protein 90 alpha family class B member 1)
- FNDC3B (fibronectin type III domain containing 3B)
- LSAMP (limbic system associated membrane protein)
- NLGN1 (neuroligin 1)
- NRG3 (neuregulin 3)
- FMNL2 (formin like 2)
- HSP90AA1 (heat shock protein 90 alpha family class A member 1)
- GBE1 (1,4-alpha-glucan branching enzyme 1)
- SERPINE2 (serpin family E member 2)
- SERPINA3 (serpin family A member 3)
- LAMP2 (lysosome associated membrane protein 2)
- PABPC1 (poly(A) binding protein cytoplasmic 1)
- HIVEP2 (HIVEP zinc finger 2)
- AGAP1 (ArfGAP with GTPase domain, ankyrin repeat and PH domain 1)
- ENO1 (enolase 1)
- MSN (moesin)
- B2M (beta-2-microglobulin)
- MSI2 (musashi RNA binding protein 2)
- BBX (BBX high mobility group box domain containing)
- MMP12 (matrix metallopeptidase 12)
- SLC39A11 (solute carrier family 39 member 11)
- SBF2 (SET binding factor 2)
- SMG1 (SMG1 nonsense mediated mRNA decay associated PI3K related kinase)
- PTK2 (protein tyrosine kinase 2)
- SPAG9 (sperm associated antigen 9)
- ARHGAP5 (Rho GTPase activating protein 5)
- ZFAND3 (zinc finger AN1-type containing 3)
- DST (dystonin)
- KTN1 (kinectin 1)
- NPM1 (nucleophosmin 1)
- CDK19 (cyclin dependent kinase 19)
- TPM3 (tropomyosin 3)
- EGLN1 (egl-9 family hypoxia inducible factor 1)
- IGF2BP2 (insulin like growth factor 2 mRNA binding protein 2)
- P4HA1 (prolyl 4-hydroxylase subunit alpha 1)
- RBMS3 (RNA binding motif single stranded interacting protein 3)
- CFAP20DC (CFAP20 domain containing)
- PHF21A (PHD finger protein 21A)
- CXCL8 (C-X-C motif chemokine ligand 8)
- TANC2 (tetratricopeptide repeat, ankyrin repeat and coiled-coil containing 2)
- XRCC6 (X-ray repair cross complementing 6)
- RPS3 (ribosomal protein S3)
- PRELID2 (PRELI domain containing 2)
- PPFIBP1 (PPFIB scaffold protein 1)
- AFF3 (ALF transcription elongation factor 3)
- ARRDC3 (arrestin domain containing 3)
- PTPRM (protein tyrosine phosphatase receptor type M)
- PHLDA1 (pleckstrin homology like domain family A member 1)
- MAGI2 (membrane associated guanylate kinase, WW and PDZ domain containing 2)
- GNAI3 (G protein subunit alpha i3)
- DSCAM (DS cell adhesion molecule)
- RAD51B (RAD51 paralog B)
- MDGA2 (MAM domain containing glycosylphosphatidylinositol anchor 2)
- ZNF292 (zinc finger protein 292)
- UBE2E2 (ubiquitin conjugating enzyme E2 E2)
- FHIP1A (FHF complex subunit HOOK interacting protein 1A)
- SEPTIN9 (septin 9)
- KMT2E (lysine methyltransferase 2E (inactive))
- UBR5 (ubiquitin protein ligase E3 component n-recognin 5)
- SFTPA2 (surfactant protein A2)
- CHD4 (chromodomain helicase DNA binding protein 4)
- MAGI3 (membrane associated guanylate kinase, WW and PDZ domain containing 3)
- SPTBN1 (spectrin beta, non-erythrocytic 1)
- CADM1 (cell adhesion molecule 1)
- CNKSR3 (CNKSR family member 3)
- ESYT2 (extended synaptotagmin 2)
- SREBF2 (sterol regulatory element binding transcription factor 2)
- RERE (arginine-glutamic acid dipeptide repeats)
- CHST11 (carbohydrate sulfotransferase 11)
- RYBP (RING1 and YY1 binding protein)
- ELL2 (elongation factor for RNA polymerase II 2)
- CENPF (centromere protein F)
- ABTB2 (ankyrin repeat and BTB domain containing 2)
- HSPD1 (heat shock protein family D (Hsp60) member 1)
- PPFIA1 (PPFI scaffold protein A1)
- YWHAZ (tyrosine 3-monooxygenase/tryptophan 5-monooxygenase activation protein zeta)
- PDE8A (phosphodiesterase 8A)
- ANXA5 (annexin A5)
- NGLY1 (N-glycanase 1)
- SMAD3 (SMAD family member 3)
- RNF19A (ring finger protein 19A, RBR E3 ubiquitin protein ligase)
- PITPNC1 (phosphatidylinositol transfer protein cytoplasmic 1)
- CD109 (CD109 molecule)
- SOD2 (superoxide dismutase 2)
- SETD5 (SET domain containing 5)
- PGK1 (phosphoglycerate kinase 1)
- FAM13A (family with sequence similarity 13 member A)
- ELF2 (E74 like ETS transcription factor 2)
- ANKIB1 (ankyrin repeat and IBR domain containing 1)
- SEC24A (SEC24 homolog A, COPII component)
- HSPA4 (heat shock protein family A (Hsp70) member 4)
- FHIT (fragile histidine triad diadenosine triphosphatase)
- KAZN (kazrin, periplakin interacting protein)
- G3BP2 (G3BP stress granule assembly factor 2)
- PTGES3 (prostaglandin E synthase 3)
- HNRNPA2B1 (heterogeneous nuclear ribonucleoprotein A2/B1)
- PJA2 (praja ring finger ubiquitin ligase 2)
- CRYBG3 (crystallin beta-gamma domain containing 3)
- FYN (FYN proto-oncogene, Src family tyrosine kinase)

Decreased expression (100):
HSPA5, FMN1, IMMP2L, FRMD4A, TXNRD1, FRMD5, EEF2, FN1, FLNA, ABL2, LOC112694756, ANKRD28, GAPDH, HSP90B1, ANKRD1, ERBIN, WWTR1, RPLP1, NF1, SMURF2, ACTG1, TMSB10, SNX24, PLSCR1, PLEC,
GARS1, RBM25, BICD1, IL1RAPL1, SP100, EVI5, DCBLD2, CCND1, RPS6, UBE2D3, DNAH14, PMP22, ZBTB20, FBXW11, PRRC2B, RIGI, EP300, PCNX4, MAP4K5, INPP4B, GLS2, FTL, GULP1, ULK4, WSB1,
GNB1, RPL36A, RASAL2, RPL34, EXT1, HDAC9, ZNFX1, TENM1, VDAC1, RALY, RPL13A, DMXL1, NAA50, RPLP2, SOX6, RACK1, SPPL3, GNAI2, LMNA, ACTN4, ZEB2, NEDD4L, RPL35, GNG12, SENP6,
ZC3H15, PMEL, KIAA0232, CTDSPL, XRCC4, PEX5L, OXSR1, PARP14, RABGAP1L, RBBP6, SLC7A11, MELTF, ARHGEF28, PCNX2, RPL28, PRRC2A, EGR1, PUM2, TBC1D32, RPL39, RPS6KC1, RAD21, CEP128, ZNF655, ETV6

Gene set: Phenylephrine (hydrochloride)_SK-MEL-2
Phenylephrine (hydrochloride) perturbation in SK-MEL-2 cell line (Tahoe Therapeutics)
